Organism: Mus musculus (genes given as human orthologs)
Source: ChEA3 benchmark signatures
Content: genes that go up after a single transcription factor is knocked out, knocked down or overexpressed (GEO study)

Genes (168):
KRT15, HAUS1, RETREG1, CITED4, ARL14EPL, HOXC8, ISL1, GSTA3, CD55, SPINT1, GRB2, CFL1, ABCC3, NDUFB10, INSL6, KRT84, SESN1, ATP10D, KRT10, CYBA, HOXC9, SDR16C5, PRMT1, CASP14, ERGIC1,
THOC3, SPRR2B, SCNN1B, ALOX12, H2AX, MAFG, TSPAN7, DLX3, KRT4, PRXL2A, BCL9L, ALAD, H2AC11, SETD1A, CRNN, SLC30A1, LCE1C, ENPP5, ANAPC13, GPR107, ACER2, CALCB, MYCL, PITX1, SKI,
GSDMA, F10, H1-2, DEFB103A, FCGRT, SLURP1, NECAP2, CENPV, GDPD3, CHAC1, CCL11, NMU, ACP7, VEGFD, TFCP2L1, SLC1A4, AATF, LCE1B, LRRC8D, RAB27A, IL20RB, MT4, RCC1, SMPD3, GAS6,
HEXA, LAMTOR4, UBE2E2, SLC35E3, SAA3P, ALAS2, DDIT4L, CNTN1, LCE1D, DNMT3L, PDRG1, ASCC1, ENTPD3, MRM3, GIT1, CALCA, SLC2A3, ETV4, ARHGAP32, FETUB, USP20, FBXW9, TMEM86A, SLC25A28, SLC6A8,
PADI1, PURB, LGALS3, S100A3, DAPL1, LTF, ME1, GPAA1, APOC1, ALDH16A1, RRP12, CSRP1, NDUFAF1, SLC7A5, HOMER3, SLC16A11, PRRC2A, LAPTM5, HRNR, RPL22, FAH, GAL3ST1, ALDH2, GALNT6, UQCRC1,
OTOP3, SERPINB12, IGF2, FSCN1, ANG, GUCA1A, ITGA6, ASB2, AIF1L, NOTCH3, CCL4, SLC27A3, PF4, FAM193B, LTB4R, CDS1, FAM25C, UBE2M, DPP3, CALML3, B3GNT8, SERPINA12, PSAP, FBP2, CTNNBIP1,
IFITM10, CAPN15, H19, PSMB9, ACER1, VPS37C, BFSP1, CLUH, PRXL2B, TBL3, IGFBP4, IL1R2, NFIX, TENT5B, AKT1S1, GPT, CLDN3, VAT1

Experiment: ATF2 KO MOUSE GSE9328 CREEDSID GENE 2544 UP
